# Baf Yields Intra-Complex Lethalities GSE108388 4

Organism: Homo sapiens
Source: Enrichr library RNAseq Automatic GEO Signatures Human
Set type: genes differentially expressed between conditions of a GEO RNA-seq study

Up-regulated or higher (250):
TRPC4, TP53INP2, LBH, GLRB, SSNA1, TMEM47, CLSTN2, GPC3, TPGS2, VGF, TMEM200A, SHISA3, PLS3, NEU1, SRGAP1, ROBO1, ARL4C, CD200, MRPS15, ST8SIA4, TIAM1, CNR1, SGK1, NUAK1, TLE1,
RNF150, MACROH2A2, NELFB, GPC4, CD24, SERPINB9, SLC35B3, SLC26A7, ETV1, GAD1, JAKMIP3, MICB, PMP22, MEIS2, BCL6, ARNT2, RELN, CRIPTO, GLUL, SCGB3A2, LMO4, TAFA5, IGFBPL1, PI15, C1R,
ARHGEF28, GALNT5, SIPA1L1, NRCAM, SCUBE2, MECOM, TSPAN5, DNM3, JUN, MMP24, CYP26A1, INSM1, MFGE8, SEMA6D, TOX3, PGM1, NEK3, GRM8, CADM1, ESRRG, NLK, ANK3, ELL2, NFKB2, TSPAN12,
MAOA, PDGFC, MYOF, PAM, MED14, SMS, FOXP2, ETV4, ASIC2, GLYATL2, LRRC7, PLPP1, LPAR4, TUNAR, ALS2CL, ZNF518B, C14orf132, LRGUK, PCYT1B, ADAMTS9, TRIML2, MSL3B, ADCY1, SP8, APBA1,
SVIL, STK32B, BOC, EPB41L5, RAB15, DMD, FN1, DPYSL3, ZNF75D, ACVR1, EPHB1, LHFPL6, NAV1, TMCC2, ASRGL1, ZNF544, CTC-360G5.8, PIP5K1B, PHLDB2, UTRN, GDF3, CHMP4C, CRLF1, LRRC2, PRDX6,
NEDD9, GNAO1, GPM6A, APOE, POU6F2, NUDT4, SMIM10L2A, PLAAT3, TUBA1A, TMCC3, PLXNC1, PTGER3, ITGB8, RPS6KC1, FNIP2, CDCA7L, KLHL24, NRP1, PPP2R3A, LRRK1, SLC17A5, PCDH18, ABL1, BEX4, LRATD1,
FILIP1, MYRIP, CREB3L1, MYOM1, GPC6, DPPA3, CLU, SAMD4A, EIF4E3, SLC2A3, CCN2, DYNC1I2, EPB41L4B, ZSWIM5, NTN1, SYN3, SPCS3, ALX4, COL11A1, PHLDA1, LGALSL, WASL, EBF1, SOX4, LGR4,
EGLN3, HPD, GNG11, ANGPT1, TUBB4B, DEPTOR, OLFML3, HOXA13, NIBAN1, PTPRU, RP11-265D19.6, SHROOM3, NFASC, ACKR3, GABARAPL1, KIF5A, NAP1L2, HOOK1, TC2N, TMSB4X, MPDZ, CNTN6, CTD-2311M21.2, HSD17B14, ITGA6,
CACNB2, LRRC31, PRKCQ, KIAA1328, BPGM, KCND2, MYOCD, GJA1, RPS6KA6, PCDH19, PCDH9, LRRC1, PDCL3P4, USP9X, TBC1D23, HOXC10, MYO10, SNCAIP, SHROOM4, TENM4, THSD7B, MAN1A1, CADM2, GRIA2, NPTXR,
ST3GAL1, SIX2, REEP1, PROM1, CEACAM1, FRMD6, B3GALT1, VSIG10, SH3KBP1, SEMA3A, VIT, CORO1C, CHI3L2, ST6GAL1, TAX1BP1, SYT6, SEPTIN3, PRAME, SH3BGRL, ITM2B, RAP1GAP2, RHOD, FBXO17, CDHR1, NNT

Down-regulated or lower (250):
ABCA13, ACTG2, ADGRB3, ADGRL3, ADPRH, ALDH1A2, ALPL, ANGPTL2, ANPEP, APOBEC3C, ARHGAP18, ARHGAP36, ARHGAP4, ARHGEF34P, ARHGEF5, ARX, ATAD1, ATL1, ATP2A3, B4GALNT3, BASP1, BCHE, BHLHE22, BMP7, CA8,
CATSPERZ, CCDC34, CCDC50, CCKBR, CD36, CDH3, CDK14, CDR1, CGAS, CHRDL1, CHST6, CISH, CLDN1, CLEC2B, CNN3, CNTNAP2, CNTNAP3B, COL19A1, COL2A1, COL5A2, CRIP2, CRIP3, CSRNP3, CTNND1, CUX2,
CYYR1, DCHS2, DCLK1, DDR2, DIPK2A, DLC1, DSEL, EFNB2, EFS, EHBP1L1, EHD3, ENPP4, EPHA3, EPHA4, EPHB3, EPHX2, ESYT2, EYA4, FABP5, FAM124B, FASTKD2, FGFR3, FLNC, FRMD4A, FSCN1,
FUT4, FUT9, FZD10, GABRA5, GATM, GCA, GLB1L2, GLIS3, GLUD2, GNG4, GNPTAB, GRAMD1B, GUCY1A1, GULP1, HCLS1, HERC6, HHIP, HMGA1, HOXA7, HOXC13, HOXC8, HOXD13, HSPG2, IAH1, IFI16,
IFI30, IGFBP5, IGSF1, IGSF11, IPO5, IRAK3, IRS1, IVNS1ABP, KCND3, KCNE3, KCNJ8, KCNK2, KCNMB4, KCTD12, KIAA0040, KIFAP3, KIT, KLHL5, KLLN, KRT8, LAMB1, LASP1, LAYN, LGALS8, LIN7A,
LMO3, LRFN5, LRRCC1, LYL1, MALRD1, MAMLD1, MAP2K3, MATK, MBNL3, MCC, MEF2C, MFAP2, MGST1, MLIP, MRAP2, MYBPC1, MYO5C, NAV3, NEXMIF, NINL, NKX2-2, NMI, NPNT, NPR2, NRG1,
NRIP1, NRXN2, NUAK2, OLFM3, OSBPL10, PABPC4L, PAK6, PAPSS2, PAQR3, PARM1, PCDH20, PCSK5, PDE10A, PEG10, PEX1, PGR, PGRMC1, PKIA, PLAAT5, PLCB1, PLCXD1, PLEKHA2, PLXDC2, POF1B, PREX1,
PRLR, PRRG4, PRRX1, PTEN, PTENP1, PTPN3, PTPRJ, PTPRN2, PXDN, PYROXD2, RAB36, RAB38, RADX, RAMP1, RCL1, RFLNA, RORA, RP11-568K15.1, RTL8B, RTN4RL1, RUNX1, S100A6, SCD5, SEMA3D, SERTAD4,
SGMS2, SLAIN2, SLC10A2, SLC16A3, SLC17A9, SLC39A8, SLC43A3, SLC7A3, SLITRK3, SLITRK5, SMARCC1, SNTB1, SNX19, SOCS2, SOSTDC1, SPARC, ST18, STEAP2, SVIP, SYK, SYT11, TAGLN2, TAL1, TCEAL8, TCEAL9,
TFDP1, TFPI2, TGFB2, TGIF2, THRB, TLE4, TMC1, TMEFF2, TMEM150C, TNFRSF21, TRABD2A, TRAP1, TRIM6, TTYH1, TUBA4A, UCP1, UHRF1, VGLL3, VSNL1, WDFY2, WWTR1, ZIC5, ZNF440, ZNF804A, ZNF841

Study: GSE108388
